Gene set: CPC006 A549 6H-BRD-A31107743-0.09
Species: Homo sapiens
Database: Enrichr library LINCS L1000 Chem Pert
Set type: genes differentially expressed after treatment with a drug or compound
Resource: https://clue.io/

Up-regulated or higher (79):
ACOT9 AKR1C2 ARHGAP35 ASRGL1 BAP1 BIRC2 BIRC3 BUB1 C5 CCL25 CDH3 CELSR3 CFAP298 CFP CLDN7 COPS7A COQ8B CYP51A1 DAG1 DENND2D DNMT3L EFNB1 EN1 ENTREP3 EPN2
FAM131B FBN1 FDFT1 FSCN1 GCFC2 GDI2 GRIK1 GRM4 HPRT1 IMPDH1 KLHDC2 MAIP1 MNAT1 MVB12B OXA1L PHKB PLP1 PLS3 PLSCR2 PLSCR4 PLVAP PLXDC1 PLXNA1 PLXNB1 PODXL
POLR3F POP5 PRKAG2 RAD50 RFPL2 RFX1 RHOV RIMS2 RNASEH2A RPL31 RRN3 SERPINB3 SLC29A1 SLC30A10 SLC35E2A SLC38A6 SLC38A7 SNAPC3 SOD2 SPINK2 SPPL2B SQLE SRC SRGN SRPK3
SSBP2 TRIM13 UBE2C YJU2

Down-regulated or lower (22):
- ACOT7 (acyl-CoA thioesterase 7)
- ADAMTS7 (ADAM metallopeptidase with thrombospondin type 1 motif 7)
- ATP7A (ATPase copper transporting alpha)
- BABAM2 (BRISC and BRCA1 A complex member 2)
- BTBD7 (BTB domain containing 7)
- CAPNS1 (calpain small subunit 1)
- CAPZA2 (capping actin protein of muscle Z-line subunit alpha 2)
- CLCNKB (chloride voltage-gated channel Kb)
- CLEC16A (C-type lectin domain containing 16A)
- CNGB1 (cyclic nucleotide gated channel subunit beta 1)
- EIF2B3 (eukaryotic translation initiation factor 2B subunit gamma)
- FZD7 (frizzled class receptor 7)
- GABRR2 (gamma-aminobutyric acid type A receptor subunit rho2)
- GTF2E2 (general transcription factor IIE subunit 2)
- HSPH1 (heat shock protein family H (Hsp110) member 1)
- IGHM (immunoglobulin heavy constant mu)
- IPO13 (importin 13)
- ITGBL1 (integrin subunit beta like 1)
- PTPRF (protein tyrosine phosphatase receptor type F)
- ZNF783 (zinc finger protein 783)
- ZNHIT2 (zinc finger HIT-type containing 2)
- ZNHIT6 (zinc finger HIT-type containing 6)
